Organism: Homo sapiens
Source: Harmonizome dataset Tahoe Therapeutics Tahoe 100M Perturbation Atlas
Set type: drug perturbation
Association: gene-drug perturbation associations by differential expression of gene following drug perturbation
Measurement: gene expression by RNA-seq

Increased expression (100):
PCBP2 GAPDH UBC HSP90AB1 AKAP12 VIM RBM39 FNDC3B GOLGA4 DSCAM TMSB10 LOX TRIO EEF2 AHNAK RPL4 EEF1A1 NAMPT ETV6 CSGALNACT1 DYNC1H1 OGA PDIA4 SMAD3 EIF3B
LHFPL2 DOCK5 FLNB CALU FAM20C RPS27A TFPI PABPC1 ZMYND8 BHLHE40 KYNU EIF4H CTNND1 PPP1R15A PHLDA1 BASP1 HSPA5 FNIP1 SLC6A6 APP ZFAND3 ANKRD36 FAM13A RUNX1 RAI14
PTMA PRRC2C NPM1 DPYSL3 RPS2 FBXO32 TNIP1 MLPH JUN ADD3 PGAM4 PRELID2 ZC3H11A TM4SF1 YEATS2 RICTOR ELL2 PTPRF CALR SERPINB9 DHX40 PAPPA DNAJC5 OS9 DLGAP4
PFKFB3 KANSL1 SYAP1 MAML2 ERRFI1 GPX3 AP2B1 SEC24A SRRM2 ACBD3 HDLBP GYS1 NCOR2 SEC16A HNRNPDL ZFC3H1 FMNL2 BCL6 PTGS2 SBF2 RND3 ESYT2 ENO1 BNIP3L TMEM263

Decreased expression (100):
MT2A, CXCL8, RPL35A, HSP90B1, ERO1A, FTL, RPLP1, LMAN1, NDRG1, HIF1A, TFPI2, HMGA1, MYC, EDIL3, RPLP0, B2M, RBPJ, RPS24, SDK1, NRG1, RAP1B, CDH13, EFNA5, PLIN2, TANC2,
DPYD, IMMP2L, CD44, APBB2, ZNF638, MEF2A, RPS20, TIMP1, RPS19, WSB1, VDAC1, SCD, HSP90AA1, ALCAM, SAMD9, EXT1, ITGB1, KPNB1, IFIH1, PGK1, VEGFA, SLC38A1, RPL12, FN1, PKM,
DIP2C, CAMK1D, LGALS1, RPS21, GBE1, RPL11, MARCKS, ABTB2, DNAJC1, ARHGAP5, PNPT1, ZBTB20, LOXL2, EIF2AK2, SLC43A3, PTPN12, RPL31, RPL28, TPT1, RPS25, RPL17-C18orf32, MAGI2, NABP1, ANTXR2, HLA-B,
IFI6, BIRC6, ACTR2, MIS18BP1, RPLP2, YWHAB, FBXO11, IGFBP3, IFI16, RPL34, BMPR2, SEC61G, IFITM3, RPL32, RASAL2, TMEM165, RPL19, PCM1, ZNF395, LOC102724023, CDK2AP2, PMP22, RHOBTB3, PHF14, MTDH

Gene set: Naproxen_NCI-H1792
Naproxen perturbation in NCI-H1792 cell line (Tahoe Therapeutics)
